# HMCN2

Organism: Homo sapiens
Source: Harmonizome dataset LINCS L1000 CMAP CRISPR Knockout Consensus Signatures
Set type: gene perturbation
Association: gene-gene associations by differential expression of gene A following perturbation of gene B
Measurement: gene expression by L1000 assay

hemicentin 2 (NCBI Entrez Gene Database, 256158)

Increased expression (248):
CHAC1, FCGBP, PLA2G2A, SERPINF1, CARMIL1, CSTA, GPX2, FST, CEMIP, NRN1, CASP2, RELN, LCN2, NTS, MOXD1, TGFBR2, SRPX, PDIA5, FABP7, GNG11, CXADR, ITM2A, HMGCS1, CAV1, MYH11,
CPE, CXCL1, ADAMTS1, SPARCL1, CXCL8, TIMM22, STEAP1, NRCAM, LOC283683, ST3GAL5, TNC, ICAM2, DKK1, ANGPT1, ACAT2, DHCR24, AGPAT5, FABP5, DUOX2, FAM107A, CLEC2B, STC1, FGFBP1, PCDH9, GPX3,
MAOA, CSGALNACT1, S100A9, MAP7, SPRY1, PCSK1, DES, CNTN1, TPSAB1, LYVE1, TPM4, ELN, SLC12A2, GJA1, SLC35G2, HDAC9, CTNNAL1, LYZ, HTRA1, CEACAM5, GPC3, FAM162A, CLEC3B, NPM3, ALDH1A1,
LMO3, VSIG4, HEBP2, CLGN, GEM, REG1B, SQLE, IPO13, ZBTB16, FAM171A1, LPAR1, KRT13, PRUNE2, METRN, AKR1C2, COL6A3, TMEM158, ZBTB18, SV2A, GAP43, POPDC3, IL1R1, COL6A2, S100A8, IDH2,
MAT2A, C1R, ELOVL2, NME4, CEP57, ACTG2, SOD3, PLS3, FZD6, FHL1, SPRY2, GMDS, RXYLT1, LGR5, BTF3P11, DEFA5, TCEAL9, AFP, LPAR6, SPINK2, SLIT1, DEFA6, DCT, APOC1, CHRDL1,
TGFBI, TSPO, PI3, ROBO1, COL1A2, GYPC, CCL20, EMP1, SOX9, CTNNB1, CNR1, HPGDS, JAG1, APOC2, RNASE6, MMP3, SERPINA3, IL13RA2, FGG, SGCE, C3, PARM1, CIB1, MMD, TNFAIP3,
ACKR1, HHEX, RGS17, LAPTM5, OPHN1, HNRNPH1, MYB, NT5E, PRELP, EFNB2, VIL1, ADSL, FADS1, PTGER4, FASN, REG1A, CLDN1, ZNF721, INSM1, HPCAL1, CNN3, APOB, KIAA0930, STK39, MFAP4,
MSMO1, ANKRD49, AHSG, F2RL1, PSMB9, RWDD1, HP, ELOVL5, CD300A, CCL21, TLE5, RAMP1, PLN, DMBT1, DYNLL1, SVEP1, TFPI2, MACROH2A1, ZIC1, LRP4, MAN1A1, C5, NKX3-1, ARHGAP15, ITGAE,
OLFM4, SCD5, RUBCNL, AMD1, C1orf174, ZDHHC14, IGFBP5, EPB41L4B, CXCL5, ABHD17A, CCN5, GPA33, WWTR1, CDC42SE1, GNA11, SORD, ATP8B1, INSR, WFDC1, SCD, ARHGDIB, THBS4, CD163, PRRX1, CLDN5,
TXNDC9, ARFGAP3, ATP5F1D, NGRN, SNX7, FBLN1, ALDH1A3, SRPRB, TMED3, CYP51A1, OCA2, GNAI1, CYTL1, SYBU, AKR1C1, RSL24D1, CD69, DUOX1, MYLK, MYOC, TSPAN4, SPRY4, GPNMB

Decreased expression (249):
PIK3C2B, MXI1, CA2, SIRT3, PLAAT3, BBOX1, BST2, CDC20, ANO1, RBM34, CXCL13, COL11A1, CRABP2, PLSCR3, KRT18, GAB2, H2AC6, OLR1, MATN2, TLE4, TLR4, TNNT1, DTX4, AMIGO2, VCAN,
PDHX, HOXB6, FBXO11, MBOAT7, DNAJA3, COL4A5, H2BC5, OXTR, ATP6V1D, AHNAK, SCGB2A2, NFATC3, DMTF1, NEFH, GRB14, BMP4, SERPINA1, ELF5, INAVA, PFKP, WT1, SLC16A1, AQP9, DENND1B, MYOF,
EPB41L3, GPR137B, SLC6A8, SULT1C2, PLIN2, RAPGEF2, NEK7, MFAP3L, KRT8, ALDH5A1, OPTN, TPBG, TMEM176B, LAMP1, KRT17, MAP3K8, TJP2, GABARAPL1, ACAA2, CTSA, ANXA6, CRIP1, H2BC12, EFHD1, ZDHHC11,
SLC24A3, GREM1, MAGEA1, CYP27B1, PDGFC, CLEC2D, COL5A2, TEX10, RCAN1, FOLR1, CXCL10, DSP, ENPEP, TNS3, MARF1, STAT6, RGS13, MKRN1, RNPEP, PHLDA1, HTATIP2, IL32, CCL5, MYBL1, S100A10,
CSAD, RBM47, CD36, FBP1, DMXL2, MARCHF8, RSF1, TRIM58, RAB20, PBLD, SLC2A1, PGGHG, TOMM20, CPEB3, PLAT, GRAMD1C, DDIT4, AZU1, SDC4, AGRN, GABBR1, CAPN2, SAMD9, MTMR11, TXLNA,
SPON1, MAGEA3, CDKN1A, PRDX2, BCL6, PBX1, EGR2, MDK, PSAP, KAT2B, AZGP1, TMPRSS4, CDA, PLAUR, FNDC3B, ECHDC3, CDK18, AKAP9, MCL1, SIDT2, CDC37, ACADVL, TANK, STAT3, MS4A3,
COL16A1, ALDH8A1, LOXL2, USP12P1, SECISBP2L, CNOT4, ITSN1, DPYS, TREM1, ALG13, KLF6, IFI44L, MT1X, IVNS1ABP, UPF2, TSC22D1, SCGB1D2, BLTP3B, EHHADH, RAPGEF4, CXCL11, STC2, IFIT1, PPFIBP2, FZD2,
TNIP1, MAP3K7CL, SERPINH1, ACSL1, KLK6, PDZK1, C5AR1, FMO1, ZNF516, MORC2, TNS1, HSPH1, DCAF8, ADIPOR1, CLC, SFRP1, PIEZO2, GRAMD2B, FCHO1, CAPRIN2, WNK1, BHLHE41, PRDX6, LRP2, WARS1,
ATP6V1H, ETNPPL, TRIM22, SLC38A4, PILRB, EZR, CTSV, ZFAND5, PIM2, PAK1, KRT14, LY6E, HSPA1A, VAMP1, ITM2C, HNMT, OSBPL9, YY1AP1, AIM2, HOXB2, CYB5R2, ZNF117, ATXN1, ZNF638, CHKB,
KRT16, OGDHL, RNF10, PTCH1, SEZ6L2, LY75, COL4A6, EGR3, CASP7, MAGEB2, ACOT7, ALAS2, ADM, MPPED2, KLHDC10, DNM3, ITGAM, ALAD, VAPA, PRP4K, APOBEC3A, IGSF3, TMEM255A, STX11

Link: https://ncbi.nlm.nih.gov/gene/256158
